Gene set: EMF-sumo1-2
Species: Homo sapiens
Database: Enrichr library LINCS L1000 Chem Pert Consensus Sigs
Set type: genes differentially expressed after treatment with a drug or compound
Resource: https://maayanlab.cloud/sigcom-lincs/#/Download

Up-regulated or higher (245):
ABCB6, ABCC2, ABCC5, ACSL1, ACTA1, ACTC1, ACVR1B, ADCY9, ADGRL2, AFP, AK4, AKR1B10, AKR1C1, AKR1C2, AKR1C3, ALDH1A1, ALDH3A1, AMOTL2, ANPEP, APLP2, APOA1, APOB, ATF5, ATP2A2, AZGP1,
BAD, BAG3, BEX1, BID, C7, CA12, CA2, CAV2, CAVIN2, CBR1, CCNE2, CD93, CDC25A, CDC25B, CENPU, CES1, CKB, CLTB, CNN1, COCH, COL1A2, COL6A2, COL6A3, COPS7A, CRP,
CRYAB, CRYBG1, CSRP1, CXCL1, DEFB1, DEPP1, DES, DLK1, DNAJB6, DNAJC9, DPYD, DPYSL2, DPYSL3, DSG3, DTL, EFEMP1, EML3, ENG, EPHA3, EPS8, ERLIN1, F13A1, FAIM, FCER1A, FGB,
FGF13, FGG, FHOD3, FILIP1L, FOSL1, FRY, G6PD, GCLM, GNAS, GPX3, GRB14, GREB1, GRK5, HACD1, HHEX, HMOX1, HOPX, HOXB2, HOXC6, HPGD, HSPA6, HSPB7, HSPB8, ICMT, ID4,
IGF2BP3, IGFBP5, IGFBP6, IKZF1, IMPA2, INPP5E, IRAK1, JPT1, KIAA0232, KLHL21, KLK10, KLK6, KPNA3, KRT15, KRT23, KYNU, LGR5, LMNB2, LMO2, LRP8, LSM5, MALL, MAOB, MAT2A, MCM10,
MCM2, MCM5, ME1, MEOX2, MGP, MLLT11, MLXIP, MRPS16, MSMB, MSRB1, MYH11, MYL2, MYOF, NACC2, NEFH, NGRN, NHERF1, NID1, NPY1R, NQO1, NR0B1, NRCAM, NRP1, P3H2, PALMD,
PCCB, PCLAF, PCOLCE2, PDLIM3, PDLIM5, PDZK1, PFN2, PGD, PI3, PIR, PITX1, PLA2G2A, PLAC8, PLAGL2, PLCB1, PLK2, PLOD2, PLXNA2, PNMA1, POLE2, PPL, PPM1D, PPP1R14B, PPP1R3C, PPP4R1,
PRC1, PRDX1, PRIM1, PRKAR2B, PSMD10, PTGER3, PTPRE, RAB4A, RAB5IF, RASL12, RBMS1, RBPMS, REEP1, RESF1, REV3L, RHOBTB1, RPN2, RRM2, RTN1, RXRA, S100A10, S100A12, S100A8, S100A9, S100P,
SAP30, SC5D, SCRG1, SERPINB3, SERPINB4, SERPIND1, SERPINE2, SLC24A3, SLC75A1, SMAGP, SMC1A, SORBS1, SOX11, SPINK5, ST6GAL1, SUSD5, SVIL, TBC1D9B, TFF3, TFPI, TGM2, THBD, THSD7A, TIMELESS, TIMM8B,
TLK2, TNC, TNFSF10, TRIM16, TSPAN8, TTC39A, TTN, TUBB2A, TXN, TXNRD1, TYMS, UBR4, UCHL1, UGDH, UGT2B4, VLDLR, VWF, WNT5A, WWTR1, ZNF512B

Down-regulated or lower (245):
ABCF3, ACSF2, ADD3, ALDH1L1, ALDH6A1, APLP1, APOLD1, ARMCX3, ARNT2, ASMTL, ASS1, ATF3, AZIN1, BCL2A1, BEX3, BEX4, BHLHE41, BIRC2, BIRC3, BRINP3, BTG3, BTN3A3, CADM1, CCNB1IP1, CCT8,
CD40, CD83, CDKN1B, CFB, CLCA1, CLIC4, CNPY3, COG2, COL10A1, COL11A1, COL9A2, CREM, CRIP1, CTH, CTSK, CUTA, CXADR, CXCL10, CXCL14, CXCL8, CYBA, CYFIP2, CYP2J2, CYP4B1, DDX3Y,
DDX60, DNAJB2, DNAJB9, DNAJC12, DNASE2, DSP, DUSP10, EAF2, EEF1D, EHF, EIF1AY, EIF3M, ELF3, ENPP4, EPYC, ERAP1, ERBB3, ERCC5, ETNPPL, EVI2A, EYA2, EZR, FAM107A, FAM117A, FAP,
FGF1, FXR1, G0S2, G3BP1, GJA1, GNPTAB, GOLPH3L, GPC4, GPM6B, GPNMB, GPRC5B, GRAMD2B, GREM1, GYPC, HERC6, HSD11B2, HSPA2, ICA1, ICAM1, IER3, IFI27, IFI44, IFI44L, IFI6, IFIH1,
IFIT1, IFITM1, IFT27, IGBP1, INHBA, IRF6, IRF7, IRF9, ISG15, ISYNA1, ITM2C, ITPKB, IVNS1ABP, JCHAIN, JUNB, KDELR3, KDM5D, KLF6, KLF9, KRT18, KRT7, KYAT3, LAMC2, LEFTY1, LGALS1,
LPXN, LRRC15, LSP1, LXN, MAP7, MAPKAPK5, MATR3, MDK, MID1, MMP11, MST1R, MTHFD2, MUC1, MUC16, MX1, MXRA5, MYCL, NEBL, NR4A2, NTM, NTRK2, NUDCD3, NVL, OASL, OPTN,
OXA1L, PAK1, PAQR6, PCCA, PDK4, PER1, PHGDH, PIP, PJA2, PLAU, PLGRKT, POLR1C, PON2, POSTN, PPFIBP2, PPOX, PRAME, PRDX2, PRKACB, PRKCQ, PTCH1, PTGS2, PTP4A1, PTPRCAP, QPRT,
RAB11FIP1, RAB9A, RARRES1, RARRES2, RBM34, REL, RELB, RGCC, RGS1, RGS10, RGS13, RNF167, RNF5, ROBO1, RPS4Y1, RSAD2, RSL1D1, RSL24D1, RUBCNL, SAT1, SCG5, SCGB2A1, SEL1L3, SEMA5A, SERPINI1,
SGCE, SH3YL1, SIK1, SKAP2, SLC26A2, SLC39A8, SNAI2, SPATA20, SPOCK2, SPRY2, ST6GALNAC5, STK10, STXBP2, SULF1, SWAP70, TBX3, TCEAL9, TFPI2, THBS2, TMOD1, TMT1A, TNFAIP2, TOB1, TOMM20, TPCN1,
TPD52, TRAF5, TSC22D1, TSC22D3, TSPYL2, TUBB2B, TUFT1, TXNIP, USP18, USP9Y, UTP14A, WIPI1, XPNPEP1, ZDHHC11, ZFAND1, ZNF195, ZNF331, ZNF652, ZNF91, ZSCAN18
